Set: Expression In PC12 Cells With nonSUMOylatable AR112Q (KRKR) Upon Ligand Stimulation GSE50383
Species: Mus musculus
Database: Enrichr library HDSigDB Mouse 2021
Study: GSE50383
Set type: gene signatures collected for Huntington's disease research
Resource: https://www.hdinhd.org/

Genes (273):
Abcd3, Abcg4, Abhd10, Ablim2, Adamts9, Adarb1, Adcyap1r1, Adgra2, Adprs, Agl, Aldh9a1, Amd1, Ankrd50, Ano6, Ar, Araf, Arfgap3, Arhgap12, Arhgap44, Arl8b, Arrdc4, Atp1a3, Atp2b4, Atp7a, Atxn7l1,
Avl9, Azin2, Bahd1, Baiap2, Bmpr2, Bok, Bphl, Brinp2, Btrc, Bub3, C1galt1, Cacna1h, Cadm1, Cadps, Carmil1, Cbln1, Ccdc134, Ccdc66, Cd160, Cdc37l1, Cdh2, Cdh22, Cdk19, Cdk8, Cdkn1b,
Cdon, Cebpb, Celf3, Chrna7, Chst1, Clcn3, Clic3, Clmn, Cpeb1, Csdc2, Ctnnal1, Ctxn1, Cyth3, Daam1, Dapk1, Dbt, Ddhd1, Dgkh, Dgkq, Dip2b, Dipk2a, Disp3, Dlgap3, Dlx3, Dnajb1,
Dock9, Dop1b, Dusp1, Dusp16, E2f3, E2f8, Edem1, Edem3, Efnb3, Eif2ak4, Eml6, Enah, Entpd3, Epha8, Eri2, Ern1, Ets2, Exoc6b, Fads2, Fads3, Fam53a, Fam78a, Fanci, Fbln1, Fbrsl1,
Fbxo25, Fbxo28, Flvcr1, Fut8, Fzd4, Gadd45g, Galnt1, Gcgr, Gclm, Gins1, Gk5, Gmds, Gna12, Gnpat, Golga4, Gtf2f2, Gucy1a1, Hacd3, Hand2, Hcn4, Hey1, Hk2, Hrh3, Ier5l, Inpp5a,
Isca2, Jun, Kcnip3, Kcnk12, Kcnma1, Kcnn3, Kcnq3, Kctd16, Kctd6, Kdm4b, Kif26a, Kif26b, Klf10, Krt18, Krt76, L1cam, Large1, Lgr5, Lix1, Lmo1, Lrrc1, Lsm11, Mab21l1, Med25, Megf11,
Meis1, Mesd, Mfsd2a, Mir181c, Mir218-2, Mir30b, Mybl2, Mycn, Myt1, Nav2, Nek6, Neu1, Nfkbia, Nipsnap2, Nkd1, Nmd3, Npy1r, Nrbp2, Nrg2, Olfml3, Otulinl, Paqr3, Pdcd6ip, Pde10a, Phldb2,
Phox2a, Pla2g12a, Plek2, Plp2, Plxna1, Pole, Polq, Polr3b, Ppard, Ppfia2, Ppfibp1, Ppm1l, Prex2, Prph, Prss53, Prune2, Psmd5, Ptprf, Qsox1, Rab31, Rab3gap1, Rad51c, Rapgef2, Rbm7, Rexo5,
Rgs4, Rhbg, Rhob, Rhobtb3, Rida, Rnf130, Rnf217, Rnf222, Rogdi, Rpl4, Scn3b, Scrib, Scube1, Sec22b, Sema4c, Sesn1, Setd7, Sez6, Sez6l, Sgk3, Sh3rf1, Sipa1l1, Sirpa, Slc18a1, Slc18a3,
Slc29a4, Slc31a1, Slc44a4, Slc4a7, Slc7a5, Slc7a6, Slc8a2, Sort1, Spns2, Spsb4, Srgap3, Srm, Srp72, Srrt, Stk32a, Stx3, Stxbp5l, Syn2, Synm, Syt1, Syt17, Tagln3, Tapt1, Tbc1d16, Tdrp,
Tex2, Tgfb3, Tiparp, Tle3, Tlnrd1, Tmem147, Tmem185a, Tmem38a, Tpbgl, Tub, Txnip, Unc5c, Uxs1, Vapa, Vash2, Wdr1, Wnk2, Zfand3, Zfand5, Zfp36, Zfpm1, Znrf3, Zswim5
